Organism: Homo sapiens
Source: Harmonizome dataset CMAP Signatures of Differentially Expressed Genes for Small Molecules
Set type: small molecule perturbation
Association: gene-small molecule associations by differential expression of gene following small molecule perturbation
Measurement: gene expression by microarray

Increased expression (98):
- PTPRA (protein tyrosine phosphatase receptor type A)
- HP1BP3 (heterochromatin protein 1 binding protein 3)
- MAPK10 (mitogen-activated protein kinase 10)
- KLK5 (kallikrein related peptidase 5)
- ZNF419 (zinc finger protein 419)
- RAB6B (RAB6B, member RAS oncogene family)
- DYRK2 (dual specificity tyrosine phosphorylation regulated kinase 2)
- FSCN3 (fascin actin-bundling protein 3)
- SUGP1 (SURP and G-patch domain containing 1)
- ELMO2 (engulfment and cell motility 2)
- MTM1 (myotubularin 1)
- HOOK2 (hook microtubule tethering protein 2)
- RDH11 (retinol dehydrogenase 11)
- POLR3D (RNA polymerase III subunit D)
- DGCR8 (DGCR8 microprocessor complex subunit)
- DUSP13B (dual specificity phosphatase 13B)
- CTPS2 (CTP synthase 2)
- HBB (hemoglobin subunit beta)
- ITGA7 (integrin subunit alpha 7)
- EEIG1 (estrogen-induced osteoclastogenesis regulator 1)
- GYPB (glycophorin B (MNS blood group))
- KIFC1 (kinesin family member C1)
- KRT38 (keratin 38)
- EP400 (E1A binding protein p400)
- AIM2 (absent in melanoma 2)
- HLA-DOA (major histocompatibility complex, class II, DO alpha)
- CD59 (CD59 molecule (CD59 blood group))
- MYOF (myoferlin)
- GCDH (glutaryl-CoA dehydrogenase)
- GPR107 (G protein-coupled receptor 107)
- SLPI (secretory leukocyte peptidase inhibitor)
- ALDOB (aldolase, fructose-bisphosphate B)
- BICRAL (BICRA like chromatin remodeling complex associated protein)
- MYL10 (myosin light chain 10)
- RTL10 (retrotransposon Gag like 10)
- SLC17A4 (solute carrier family 17 member 4)
- KIZ (kizuna centrosomal protein)
- PSIP1 (PC4 and SRSF1 interacting protein 1)
- NXF2 (nuclear RNA export factor 2)
- DXO (decapping exoribonuclease)
- AGRN (agrin)
- TRMT61A (tRNA methyltransferase 61A)
- GIT1 (GIT ArfGAP 1)
- TAOK2 (TAO kinase 2)
- CRKL (CRK like proto-oncogene, adaptor protein)
- PPIEL (peptidylprolyl isomerase E like (pseudogene))
- RNF216 (ring finger protein 216)
- DUS2 (dihydrouridine synthase 2)
- GPATCH3 (G-patch domain containing 3)
- GAP43 (growth associated protein 43)
- SKA1 (spindle and kinetochore associated complex subunit 1)
- ZMYM6 (zinc finger MYM-type containing 6)
- IL1RAP (interleukin 1 receptor accessory protein)
- INTS5 (integrator complex subunit 5)
- MYL6 (myosin light chain 6)
- HERC6 (HECT and RLD domain containing E3 ubiquitin protein ligase family member 6)
- SHFL (shiftless antiviral inhibitor of ribosomal frameshifting)
- HMGB3P1 (high mobility group box 3 pseudogene 1)
- TRPM3 (transient receptor potential cation channel subfamily M member 3)
- CACNG4 (calcium voltage-gated channel auxiliary subunit gamma 4)
- SH2D3A (SH2 domain containing 3A)
- GNB3 (G protein subunit beta 3)
- ATP8B1 (ATPase phospholipid transporting 8B1)
- CETN1 (centrin 1)
- RBFOX2 (RNA binding fox-1 homolog 2)
- NR4A2 (nuclear receptor subfamily 4 group A member 2)
- ZC3H7B (zinc finger CCCH-type containing 7B)
- LRRK1 (leucine rich repeat kinase 1)
- SCAMP1 (secretory carrier membrane protein 1)
- SEC23IP (SEC23 interacting protein)
- TRIM9 (tripartite motif containing 9)
- ITGAM (integrin subunit alpha M)
- CDHR2 (cadherin related family member 2)
- PCSK6 (proprotein convertase subtilisin/kexin type 6)
- PLTP (phospholipid transfer protein)
- HIPK3 (homeodomain interacting protein kinase 3)
- SPDEF (SAM pointed domain containing ETS transcription factor)
- SAG (S-antigen visual arrestin)
- TPR (translocated promoter region, nuclear basket protein)
- ASB13 (ankyrin repeat and SOCS box containing 13)
- ZCCHC14 (zinc finger CCHC-type containing 14)
- SF3A2 (splicing factor 3a subunit 2)
- MAGED2 (MAGE family member D2)
- CTRB2 (chymotrypsinogen B2)
- RPL18 (ribosomal protein L18)
- ANKMY1 (ankyrin repeat and MYND domain containing 1)
- ADAM8 (ADAM metallopeptidase domain 8)
- LENEP (lens epithelial protein)
- CATSPERZ (catsper channel auxiliary subunit zeta)
- N4BP2L2 (NEDD4 binding protein 2 like 2)
- RNASE3 (ribonuclease A family member 3)
- ERO1A (endoplasmic reticulum oxidoreductase 1 alpha)
- MAP4 (microtubule associated protein 4)
- NUP62 (nucleoporin 62)
- IRF2BP1 (interferon regulatory factor 2 binding protein 1)
- EFNB3 (ephrin B3)
- LEFTY2 (left-right determination factor 2)
- AFF2 (ALF transcription elongation factor 2)

Decreased expression (98):
- PNRC1 (proline rich nuclear receptor coactivator 1)
- LRCH3 (leucine rich repeats and calponin homology domain containing 3)
- MBIP (MAP3K12 binding inhibitory protein 1)
- ERCC3 (ERCC excision repair 3, TFIIH core complex helicase subunit)
- NRBF2 (nuclear receptor binding factor 2)
- FAM222B (family with sequence similarity 222 member B)
- KCNK5 (potassium two pore domain channel subfamily K member 5)
- ABCF3 (ATP binding cassette subfamily F member 3)
- DGLUCY (D-glutamate cyclase)
- LACTB2 (lactamase beta 2)
- FES (FES proto-oncogene, tyrosine kinase)
- LOC202181
- DRD5 (dopamine receptor D5)
- CHRNB2 (cholinergic receptor nicotinic beta 2 subunit)
- ITGAX (integrin subunit alpha X)
- GTF2F2 (general transcription factor IIF subunit 2)
- BICDL1 (BICD family like cargo adaptor 1)
- TJP2 (tight junction protein 2)
- RAB11FIP1 (RAB11 family interacting protein 1)
- MAFB (MAF bZIP transcription factor B)
- URB2 (URB2 ribosome biogenesis homolog)
- CHAC1 (ChaC glutathione specific gamma-glutamylcyclotransferase 1)
- LIMD2 (LIM domain containing 2)
- ACTR8 (actin related protein 8)
- SDC4 (syndecan 4)
- H2BC12L (H2B clustered histone 12 like)
- TRAF6 (TNF receptor associated factor 6)
- SARS2 (seryl-tRNA synthetase 2, mitochondrial)
- NT5C (5', 3'-nucleotidase, cytosolic)
- BCL10 (BCL10 immune signaling adaptor)
- GCNT1 (glucosaminyl (N-acetyl) transferase 1)
- CISD1 (CDGSH iron sulfur domain 1)
- MINDY3 (MINDY lysine 48 deubiquitinase 3)
- ABHD17A (abhydrolase domain containing 17A, depalmitoylase)
- IRF2 (interferon regulatory factor 2)
- RIPK1 (receptor interacting serine/threonine kinase 1)
- HARS1 (histidyl-tRNA synthetase 1)
- DONSON (DNA replication fork stabilization factor DONSON)
- CD151 (CD151 molecule (Raph blood group))
- PTPRCAP (protein tyrosine phosphatase receptor type C associated protein)
- LMBR1L (limb development membrane protein 1 like)
- SHTN1 (shootin 1)
- IFRD2 (interferon related developmental regulator 2)
- DNAJA4 (DnaJ heat shock protein family (Hsp40) member A4)
- TOE1 (target of EGR1, exonuclease)
- TOPORS (TOP1 binding arginine/serine rich protein, E3 ubiquitin ligase)
- GPATCH2 (G-patch domain containing 2)
- NDUFB6 (NADH:ubiquinone oxidoreductase subunit B6)
- DPP3 (dipeptidyl peptidase 3)
- C11orf21 (chromosome 11 open reading frame 21)
- USP32 (ubiquitin specific peptidase 32)
- TWF2 (twinfilin actin binding protein 2)
- SEMA4A (semaphorin 4A)
- KIFAP3 (kinesin associated protein 3)
- PPP1R8 (protein phosphatase 1 regulatory subunit 8)
- CKB (creatine kinase B)
- CPOX (coproporphyrinogen oxidase)
- SIRT6 (sirtuin 6)
- SDHAF3 (succinate dehydrogenase complex assembly factor 3)
- ZNF175 (zinc finger protein 175)
- INPP5E (inositol polyphosphate-5-phosphatase E)
- ZNF426 (zinc finger protein 426)
- TMEM160 (transmembrane protein 160)
- DEAF1 (DEAF1 transcription factor)
- ASTE1 (asteroid structure-specific endonuclease 1)
- MCM2 (minichromosome maintenance complex component 2)
- GPR27 (G protein-coupled receptor 27)
- CCDC25 (coiled-coil domain containing 25)
- FAM174C (family with sequence similarity 174 member C)
- NME6 (NME/NM23 nucleoside diphosphate kinase 6)
- UBL4A (ubiquitin like 4A)
- SELP (selectin P)
- CYC1 (cytochrome c1)
- ZNF536 (zinc finger protein 536)
- TLN1 (talin 1)
- DNAJC12 (DnaJ heat shock protein family (Hsp40) member C12)
- PRDM13 (PR/SET domain 13)
- H4C3 (H4 clustered histone 3)
- ZNF350 (zinc finger protein 350)
- RWDD2B (RWD domain containing 2B)
- TM7SF2 (transmembrane 7 superfamily member 2)
- F8 (coagulation factor VIII)
- RPS14P3 (ribosomal protein S14 pseudogene 3)
- ABT1 (activator of basal transcription 1)
- ABCC4 (ATP binding cassette subfamily C member 4 (PEL blood group))
- ETV6 (ETS variant transcription factor 6)
- DEXI (Dexi homolog)
- MRPS34 (mitochondrial ribosomal protein S34)
- GMPR2 (guanosine monophosphate reductase 2)
- URGCP (upregulator of cell proliferation)
- VPS33B (VPS33B late endosome and lysosome associated)
- TIMM10 (translocase of inner mitochondrial membrane 10)
- GPATCH1 (G-patch domain containing 1)
- CEP83 (centrosomal protein 83)
- CHCHD7 (coiled-coil-helix-coiled-coil-helix domain containing 7)
- BDH1 (3-hydroxybutyrate dehydrogenase 1)
- NADSYN1 (NAD synthetase 1)
- CCNL2 (cyclin L2)

Set: vinburnine-1788
